# Berbamine_HS-578T

Organism: Homo sapiens
Source: Harmonizome dataset Tahoe Therapeutics Tahoe 100M Perturbation Atlas
Set type: drug perturbation
Association: gene-drug perturbation associations by differential expression of gene following drug perturbation
Measurement: gene expression by RNA-seq

Berbamine perturbation in HS-578T cell line (Tahoe Therapeutics)

Increased expression (100):
- SERPINE1 (serpin family E member 1)
- NDRG1 (N-myc downstream regulated 1)
- MYH9 (myosin heavy chain 9)
- FN1 (fibronectin 1)
- COL6A3 (collagen type VI alpha 3 chain)
- SPOCK1 (SPARC (osteonectin), cwcv and kazal like domains proteoglycan 1)
- TRIO (trio Rho guanine nucleotide exchange factor)
- VEGFA (vascular endothelial growth factor A)
- PLEC (plectin)
- KCNMA1 (potassium calcium-activated channel subfamily M alpha 1)
- ITGA5 (integrin subunit alpha 5)
- MT2A (metallothionein 2A)
- ANKRD11 (ankyrin repeat domain 11)
- PTK2 (protein tyrosine kinase 2)
- PSD3 (pleckstrin and Sec7 domain containing 3)
- JARID2 (jumonji and AT-rich interaction domain containing 2)
- COL7A1 (collagen type VII alpha 1 chain)
- CAMTA1 (calmodulin binding transcription activator 1)
- SMAD3 (SMAD family member 3)
- PRELID2 (PRELI domain containing 2)
- NAV2 (neuron navigator 2)
- FNDC3B (fibronectin type III domain containing 3B)
- TGFBI (transforming growth factor beta induced)
- HIVEP2 (HIVEP zinc finger 2)
- GOLGA4 (golgin A4)
- CDH13 (cadherin 13)
- ATXN1 (ataxin 1)
- PDE10A (phosphodiesterase 10A)
- LPP (LIM domain containing preferred translocation partner in lipoma)
- GBE1 (1,4-alpha-glucan branching enzyme 1)
- SHB (SH2 domain containing adaptor protein B)
- HLA-B (major histocompatibility complex, class I, B)
- LOXL2 (lysyl oxidase like 2)
- COL5A1 (collagen type V alpha 1 chain)
- DOCK5 (dedicator of cytokinesis 5)
- NAV1 (neuron navigator 1)
- FMNL2 (formin like 2)
- ATP13A3 (ATPase 13A3)
- TNS1 (tensin 1)
- UBR4 (ubiquitin protein ligase E3 component n-recognin 4)
- VMP1 (vacuole membrane protein 1)
- EGFR (epidermal growth factor receptor)
- SPARC (secreted protein acidic and cysteine rich)
- MACF1 (microtubule actin crosslinking factor 1)
- TMEM165 (transmembrane protein 165)
- CMIP (c-Maf inducing protein)
- UBR5 (ubiquitin protein ligase E3 component n-recognin 5)
- COL6A1 (collagen type VI alpha 1 chain)
- MSN (moesin)
- RABGEF1 (RAB guanine nucleotide exchange factor 1)
- AXL (AXL receptor tyrosine kinase)
- MYO9B (myosin IXB)
- ASAP1 (ArfGAP with SH3 domain, ankyrin repeat and PH domain 1)
- ZBTB20 (zinc finger and BTB domain containing 20)
- TBC1D22A (TBC1 domain family member 22A)
- OGA (O-GlcNAcase)
- ESYT2 (extended synaptotagmin 2)
- SEC31A (SEC31 homolog A, COPII component)
- PDIA5 (protein disulfide isomerase family A member 5)
- CABIN1 (calcineurin binding protein 1)
- BIRC6 (baculoviral IAP repeat containing 6)
- CCNY (cyclin Y)
- STC1 (stanniocalcin 1)
- NCOR2 (nuclear receptor corepressor 2)
- NALF1 (NALCN channel auxiliary factor 1)
- GRB10 (growth factor receptor bound protein 10)
- EEF2 (eukaryotic translation elongation factor 2)
- KDM4B (lysine demethylase 4B)
- FYN (FYN proto-oncogene, Src family tyrosine kinase)
- BTBD9 (BTB domain containing 9)
- KMT2C (lysine methyltransferase 2C)
- HLA-A (major histocompatibility complex, class I, A)
- ACTG1 (actin gamma 1)
- NOTCH2 (notch receptor 2)
- PPP1R15A (protein phosphatase 1 regulatory subunit 15A)
- BNIP3L (BCL2 interacting protein 3 like)
- ZNF292 (zinc finger protein 292)
- TNIP1 (TNFAIP3 interacting protein 1)
- BRD4 (bromodomain containing 4)
- FAM219A (family with sequence similarity 219 member A)
- ST3GAL1 (ST3 beta-galactoside alpha-2,3-sialyltransferase 1)
- HNRNPA1 (heterogeneous nuclear ribonucleoprotein A1)
- ZCCHC7 (zinc finger CCHC-type containing 7)
- COPA (coat protein complex I subunit alpha)
- TTC3 (tetratricopeptide repeat domain 3)
- ANTXR2 (ANTXR cell adhesion molecule 2)
- FLNA (filamin A)
- CTNNA1 (catenin alpha 1)
- FLNB (filamin B)
- EFNA5 (ephrin A5)
- ECE1 (endothelin converting enzyme 1)
- NDEL1 (nudE neurodevelopment protein 1 like 1)
- SEC61A1 (SEC61 translocon subunit alpha 1)
- SON (SON DNA and RNA binding protein)
- COG5 (component of oligomeric golgi complex 5)
- COL6A2 (collagen type VI alpha 2 chain)
- IMMP2L (inner mitochondrial membrane peptidase subunit 2)
- HSPA8 (heat shock protein family A (Hsp70) member 8)
- ZEB1 (zinc finger E-box binding homeobox 1)
- YWHAG (tyrosine 3-monooxygenase/tryptophan 5-monooxygenase activation protein gamma)

Decreased expression (100):
HSPA5, VIM, GAPDH, IGFBP3, FTH1, CD44, PLOD2, LOX, SCD, HMGCS1, SQLE, IER3, COL1A1, FTL, NKAIN3, HSP90B1, INSIG1, CYP51A1, FDFT1, LDHA, ALCAM, INHBA, ANXA2, PALLD, LGALS1,
MARCKS, IL6ST, CXCL8, S100A10, LMAN1, ERO1A, MBNL1, TFPI, MSMO1, F3, ASPH, MAP1B, CANX, LIPG, RAD21, H1-0, ACSL3, KLF6, BHLHE40, OSMR, ACACA, VCL, TMSB4X, NPC1, TKT,
TMEM123, PNRC1, CALD1, CNTN5, FDPS, ENO1, LAMC1, IDI1, CALM2, MAGI2, DCBLD2, TENM1, SOAT2, IGFBP7, RNF168, HMGCR, CCND1, ELOVL5, SREBF2, EGR1, CAV1, RPL12, RTN4, IRF2BP2, ERRFI1,
S100A6, ARHGAP29, ARF1, YBX1, TUBA1B, DHCR24, RIPK2, CALM1, STARD4, PABPC1, ZFP36L1, PHLDA1, TXNRD1, YWHAQ, UGDH, MAP3K2, HIF1A, TAOK1, ANKRD28, VDAC1, ERBIN, RPL35A, TARS1, NREP, GLIPR1
